Gene list: Naproxen_Hs 766T
Species: Homo sapiens
Database: Harmonizome dataset Tahoe Therapeutics Tahoe 100M Perturbation Atlas
Description: Naproxen perturbation in Hs 766T cell line (Tahoe Therapeutics)
Set type: drug perturbation
Association: gene-drug perturbation associations by differential expression of gene following drug perturbation
Measurement: gene expression by RNA-seq

Increased expression (100):
GAPDH, ENO1, FLNB, NDRG1, KRT17, UBC, PTMA, HSP90AB1, TMSB10, CLU, HSP90B1, GOLGA4, EEF2, MYH9, PKM, EZR, LDHA, TRIO, ESYT2, TPM3, NCOR2, STC1, NPM1, EMP1, RPS6,
APLP2, GPRC5A, MT2A, MEF2A, FLNA, RPS27A, KTN1, MSN, NAMPT, PCBP2, CALU, YBX1, KRT14, PGK1, OGA, LOC112694756, RPS3, CALR, RPL23, TNIP1, CD99, ANLN, ANXA1, SRRM2, MYOF,
RICTOR, POLR2A, TGM2, ITGA6, P4HA1, ARRDC3, KRT6A, DSTN, POTEF, SET, ARL6IP1, KMT2E, ITCH, PDIA3, SUCO, HDGF, EIF4A1, B2M, CTNNA1, ACBD3, RPL8, RPL5, SLC2A1, PRRC2C, PCDH1,
DLG1, TOP2A, FTH1, HSPA5, FNDC3B, RPLP2, SQLE, FHIP1A, RPL3, PDK3, SRRM1, PLEC, ALDH3A1, LMNA, NUCKS1, RPS8, CTNND1, DHRS3, HOOK2, LAMA5, APP, H1-0, TLN1, NPEPPS, AHNAK

Decreased expression (100):
CD55, TIMP3, IL1RAPL1, PDLIM5, DPYD, PDE4D, PALM2AKAP2, ALCAM, TPT1, OSMR, MECOM, RIGI, PALLD, HMGA2, LMO7, PHLDB2, SAMD9, TMSB4X, AOPEP, BCAR3, SLC35F3, RABGAP1L, EXT1, FOXO1, DDX60L,
ST3GAL6, CDH11, EFNA5, STAT1, RASAL2, MTAP, INTS6, ZEB1, HSD17B2, FOXP1, BRIP1, NHS, PARP14, MACF1, PRELID2, CNTNAP3, CDK6, ITGBL1, IQCJ-SCHIP1, ZC3HAV1, RPS24, RIN2, SOX5, ADAMTS6, RPL35A,
GNB1, HERC4, C4BPB, LAMC2, MEIS2, FRMD4B, AMOTL1, IMMP2L, PSD3, IFI16, NSMCE2, EIF4G3, CSMD2, THSD4, PLXNA2, THBD, ZRANB2, PRSS23, ARHGAP29, ARF1, KLF5, VCL, DDX60, UTRN, KIAA1671,
CDC42BPA, AGO2, CORO2A, FAF1, BMAL2, UGGT2, NRCAM, SLCO1B3-SLCO1B7, RAD51B, EXOC4, CDK13, SP100, BLCAP, SEMA3C, MTSS1, CFLAR, MAML2, RNF217, NEK7, DGKH, RHOJ, TRAPPC9, RTN3, ATG7, KLF12
